UCHL3
Homo sapiens, CM4AI KOLF21J CRISPRi Gene Perturbation Atlas, Harmonizome

Up-regulated genes (293):
RGPD1, IARS2, PNPLA1, PRDM6, C22orf39, ZNF175, SENP6, FAM177B, DOK3, IQCJ, CAMK2B, TMEM273, SLC17A6, ADTRP, TMEM236, OR56B4, SHE, DUSP14, ACBD5, GP1BA, GPR179, GRIN1, CFAP141, RBM38, STAG1,
PRF1, TLCD1, ANKRD55, PKIB, SCIN, FBXO39, SCN10A, SPINT2, MGAT4D, TNFRSF17, TMEM14B, GALNT15, SLC27A2, JPT1, SLC9A3, TAS2R46, GALP, SLC22A1, DDX24, SPECC1L, PKP1, EXOC3L4, SCUBE3, BDKRB2, MEOX2,
KISS1R, TAL2, TRPV5, KCNK7, TCEAL9, ZNF852, HMGCLL1, CFP, MPP4, GBP3, RSPH4A, SEC24B, FBXO31, CIMIP2A, CALM1, HYLS1, PDE1B, FOSB, THAP9, KLRF1, TYR, SLC22A9, FAT2, CEP55, LRRC34,
PSKH2, CPNE5, RAB6B, CIMAP2, KANK4, UPB1, KLHL35, BARX2, STPG3, IL5, PIH1D2, BCO1, CCL25, PRSS36, TMEM52B, UGDH, GABRB1, TRPM5, C4orf50, TRIM17, MPIG6B, PCDH15, PCYOX1L, PADI1, PITX2,
IL15RA, IL19, XRN2, CCDC198, TAS1R1, GLRA1, PIGL, ATOH8, OTOGL, EDN3, LRRC14B, PYDC5, NPC1L1, HNRNPH2, STXBP5L, GOLGA8R, MED31, FOXD1, LHFPL7, LY9, CACYBP, SERPINI2, MRPS9, BTN3A1, ITGA4,
IQCB1, ARSI, CNR2, AGT, AMDHD1, ANGPTL6, PSAP, P2RY13, UXS1, TMPRSS11A, CDK11A, OR10A2, TNIP3, INSM1, HTR4, POLR3H, MPEG1, ASTN2, CCR3, GREM2, GFI1, SOAT2, TTLL10, ASTE1, ZC2HC1A,
CATSPERT, TRIM55, KCNK9, SEC62, USP31, BMP5, RAD51B, BANF2, JARID2, LMTK2, SLC26A7, MON1B, SLC22A11, PDE7B, PRICKLE4, EPPIN, FLACC1, CRB1, APOBEC3C, ITPRIPL2, TMEM275, UCP3, C9orf43, CCDC178, NPIPA8,
LYPD5, DCLK2, CD5, HDAC2, OR6B1, PCDHA3, UPK3A, ATAT1, LEP, CTDSP1, PPP4R3A, PTCH2, TMPRSS11D, H2AC6, PCDHA11, NPNT, VSIR, MGAT4C, CCDC90B, NPY2R, PXMP4, ROS1, PRR18, MKNK1, PCDHGA2,
NBPF14, RAB9B, SNRPB, XK, CLDN34, FIS1, BTG4, RASL10A, ELF4, GUCY2D, SLC17A8, VXN, RPP14, HTD2, KDM3B, GRIN3B, PATE3, TMEM164, ANKRD20A1, VPS36, CETP, PADI2, WWOX, DENND5B, TRIML2,
ATP12A, ANKRD22, AZU1, COX7A1, TSKS, CSAG3, WNT2B, VPREB3, CD14, RBM20, IGFBP1, VCAN, GNS, CD101, RNASE6, CHST9, NEK2, KDM8, PLSCR4, MST1R, PRSS33, MUC20, WNT9B, TSGA10IP, THPO,
ENTPD1, TAS2R19, PRCP, FNDC7, C10orf67, TRPC4AP, NFIL3, ARHGAP36, TAF9B, KLRF2, ANKRA2, ATP23, RGS4, KCNMB1, CIITA, OXER1, HSF5, SYNJ2, GPR20, PGM5, HMX1, GNAT3, ADH6, ANAPC16, GPD1,
SLC52A1, PI16, GOLGA8N, STAB1, NR4A3, C1orf162, CAMKK1, QNG1, GDPD3, SIX4, CACNA1I, MAGEA4, TCEANC, ZNF629, METTL6, PNRC1, GPR55, HPD
